CPC006 MCF7 24H-chemistry 1735-44.4
Homo sapiens, Enrichr library LINCS L1000 Chem Pert

Set type: genes differentially expressed after treatment with a drug or compound
Resource: https://clue.io/

Up-regulated or higher (48):
- ABHD6 (abhydrolase domain containing 6, acylglycerol lipase)
- ADH5 (alcohol dehydrogenase 5 (class III), chi polypeptide)
- AKAP13 (A-kinase anchoring protein 13)
- ANAPC5 (anaphase promoting complex subunit 5)
- ARID4B (AT-rich interaction domain 4B)
- ASIC2 (acid sensing ion channel subunit 2)
- ASMTL (acetylserotonin O-methyltransferase like)
- ASRGL1 (asparaginase and isoaspartyl peptidase 1)
- C2CD5 (C2 calcium dependent domain containing 5)
- CEP104 (centrosomal protein 104)
- CFAP68 (cilia and flagella associated protein 68)
- COL1A1 (collagen type I alpha 1 chain)
- COPZ2 (coat protein complex I subunit zeta 2)
- COQ8A (coenzyme Q8A)
- CYP2A7P1 (cytochrome P450 family 2 subfamily A member 7 pseudogene 1)
- CYP2W1 (cytochrome P450 family 2 subfamily W member 1)
- EDA2R (ectodysplasin A2 receptor)
- ENTREP3 (endosomal transmembrane epsin interactor 3)
- ERC2 (ELKS/RAB6-interacting/CAST family member 2)
- FUBP1 (far upstream element binding protein 1)
- GRID2 (glutamate ionotropic receptor delta type subunit 2)
- GRIK1 (glutamate ionotropic receptor kainate type subunit 1)
- HK1 (hexokinase 1)
- HNRNPH2 (heterogeneous nuclear ribonucleoprotein H2)
- HUS1 (HUS1 checkpoint clamp component)
- IDUA (alpha-L-iduronidase)
- INTS3 (integrator complex subunit 3)
- ITGB5 (integrin subunit beta 5)
- PLXDC1 (plexin domain containing 1)
- PLXNA1 (plexin A1)
- POP4 (POP4 ribonuclease P/MRP subunit)
- PPIL2 (peptidylprolyl isomerase like 2)
- PRNP (prion protein (Kanno blood group))
- PWP1 (PWP1 homolog, endonuclein)
- RAC2 (Rac family small GTPase 2)
- RFPL2 (ret finger protein like 2)
- RGS5 (regulator of G protein signaling 5)
- RPL18 (ribosomal protein L18)
- SIKE1 (suppressor of IKBKE 1)
- SLC22A1 (solute carrier family 22 member 1)
- SLC3A2 (solute carrier family 3 member 2)
- SNCA (synuclein alpha)
- SSTR3 (somatostatin receptor 3)
- STK10 (serine/threonine kinase 10)
- TMCO1 (transmembrane and coiled-coil domains 1)
- TMEM97 (transmembrane protein 97)
- TP53BP1 (tumor protein p53 binding protein 1)
- TRIM13 (tripartite motif containing 13)

Down-regulated or lower (13):
ASCL3 BAX CARMIL1 CASP10 CD84 CLTB HEBP1 HLF HLTF IKBKB NET1 P2RY14 PYY
